Gene set: Dissecting Pml Bodies Body-Associated GSE135563 1
Species: Mus musculus
Database: Enrichr library RNAseq Automatic GEO Signatures Mouse
Study: GSE135563
Set type: genes differentially expressed between conditions of a GEO RNA-seq study

Up-regulated or higher (250):
Aass, Abcb1b, Acss1, Acss2, Actb, Adgre5, Afap1, Agfg2, Aktip, Alg13, Alyref, Amfr, Amph, Ankrd33b, Anxa6, Apom, Aqp3, Arf5, Aurkc, BC067074, Bmp4, Btg2, Ca2, Cbx3, Cd84,
Cdc42ep1, Cdh3, Cdh4, Cdkn1a, Cdyl2, Cebpb, Cep170b, Clybl, Cndp2, Cntrl, Col5a2, Crtac1, Csnk1e, Cstb, Cyp20a1, Cyp2b23, Cyp7b1, Cyria, Dcaf12l1, Dcdc2a, Ddx23, Ddx3y, Dnajc14, Dpp4, Dtx3l,
Dusp1, Dusp6, Efhc2, Eif2s3y, Emp1, Eng, Entrep1, Epas1, Epha2, Ephx1, Etv4, Fam111a, Fbp2, Fbxo2, Fcgbpl1, Fkbp6, G430049J08Rik, Gabarapl2, Gm10036, Gm10146, Gm11427, Gm11800, Gm14300, Gm20431, Gm3375,
Gm37317, Gm6741, Gm8603, Gm9385, Gm9761, Gnb1, Gpat2, Gpbp1l1, Gpx3, Gstp2, Gsr, H2-Eb1, H2ac7, Hmga2, Hmgb2, Hormad1, Hormad2, Hsf2bp, Hspb1, Hydin, Id1, Igf2r, Impact, Inpp5d, Insig1,
Irf2bp2, Ivns1abp, Jund, Kdelr3, Kdm6b, Khdc3, Sco1, Klf5, Liph, Lmna, Lsm12, Lsm14b, Ly6a, Magea4, Majin, Map3k20, Matn1, Mcam, Mcm3ap, Med18, Meis2, Mest, Mpp7, Msi1, Mst1,
Myh7b, Nckap1l, Nectin1, Nedd4l, Nefl, Nefm, Nes, Nfix, Nnat, Noct, Nxf3, Oard1, Id3, Ostf1, Oxct1, Pakap, Palld, Pcx, Pdcd4, Pdia4, Peg10, Peg12, Peg3, Pfkp, Pim1,
Pkd2l1, Plagl1, Plcd3, Plcd4, Pml, Pnma5, Pnma6e, Ppp1ccb, Ppp2r2c, Ppp2r3d, Pramel14, Pramel30, Pramel6, Pramel7, Pros1, Prps2, Ptbp2, Ptk7, Ptprs, Pwwp4a, Pwwp4b, Rad50, Ranbp10, Rdm1, Rec114,
Rell1, Resf1, Rhox5, Rpl10a-ps1, Rpl17-ps5, Rpl39l, Rtkn, Scrn1, Sdc4, Sin3b, Siva1, Slc1a1, Slc23a2, Slc33a1, Slc38a6, Slc5a1, Slc8b1, Slfn9, Smc1b, Smg7, Smtnl1, Snx20, Sord, Sox1, Srgn,
Srsf9, Sry, Stag3, Stk25, Sun2, Sytl3, Tbkbp1, Tcf15, Tcf3, Tfap4, Timm44, Tinagl1, Tmem164, Tmem40, Tmem63a, Tmsb4x, Tnfrsf8, Tpbg, Trim8, Trp73, Ttc5, Tuba3a, Tuba3b, Tulp4, Txlnb,
Uba1y, Ube2l6, Ube2q2, Ubfd1, Upf1, Ushbp1, Uty, Vgf, Was, Wwc2, Xlr3a, Xlr3b, Xlr3c, Xlr4a, Xlr4b, Xlr4c, Xlr5a, Xlr5b, Xlr5c, Zcwpw1, Zdbf2, Zfp264, Zfp42, Zfp462, Zfy1

Down-regulated or lower (250):
2210418O10Rik, A2m, Ablim1, AC132444.6, AC133095.1, AC140365.1, AC182748.3, Accsl, Actg1, AF067061, Akap17b, Aldh3a1, Alpl, Alyreffm13, Alyreffm14, Alyreffm15, Alyreffm16, Alyreffm17, Ankrd28, Anp32a, Aox3, Ap3b2, Ap3m2, Apcdd1, Apobec3,
Arhgap21, Atad2b, Atp6ap1, Atp6v0a1, AU015836, B3gnt5, B4galnt4, BB287469, Bdh1, Bltp3b, Bnip3, Calb2, Capn1, Carm1, Ccdc7b, Cd276, Cdo1, Clip3, Cln5, Cnn2, Cotl1, Cwc22rt1, Cwc22rt2, Cwc22rt4, Cwc22rt5,
Cwc22rt6, Cwc22rt7, Dag1, Dcp2, Ddx3x, Dhcr7, Diaph1, Dmrt1, Dmtn, Dock5, Dpysl3, Dpysl5, Dstn, Eif1ad10, Eif1ad13, Eif1ad3, Eif1ad6, Eif1ad7, Eif1ad8, Eif4a3l1, Eif4a3l2, Eif4g3, Enah, Epn2, Epop,
Fam169a, Fastkd5, Fgf17, Fgfr2, Fzd4, Galnt1, Gfpt2, Gli1, Gm10171, Gm10780, GM11237, Gm12183, Gm14295, Gm14326, Gm14399, Gm14412, Gm15280, Gm15429, Gm15542, Gm17132, GM17404, Gm1866, GM20388, Gm20939, Gm21033,
Gm21037, GM21293, Gm21542, GM21750, GM21897, GM21962, Gm28036, Gm28439, Gm42669, Gm42927, Gm45038, Gm4782, Gm4971, Gm7957, Gm8935, Gng3, Golm1, Gpkow, Grb10, H3c10, Hck, Hexb, Hif3a, Hsp90aa1, Hspb8,
Idi1-ps1, Ifitm1, Igfbp2, Il6st, Ipo7, Jam2, Kcnk5, Mpp1, Klhl13, Lamb1, Lamc2, Ldhb, Lgals4, Lin28a, Lrrc15, Lsr, Mcf2, Mllt11, Mobp, Mpzl1, Mvb12b, Myh6, Myl9, Nanp, Nlgn2,
Nr5a2, Nucb1, Obox4-ps27, Padi2, Pcyox1, Pcyt1b, Pdgfc, Pgk1, Phlda2, Plac8, Plce1, Pnpla8, Poglut1, Ppic, Prag1, Pramel31, Prdx6, Prep, Prune1, Ptch1, Ptgfrn, Pvr, Qpctl, Rabif, Radil,
Rcor2, Reep1, Rhoq, Rnf13, RP24-351P7.8, Rpp25, Rps6ka2, Rps6ka6, Rragd, Scd1, Scd2, Sec14l4, Septin9, Sfmbt2, Sfrp1, Sfxn1, She, Sipa1l1, Slc16a6, Slc16a9, Slc1a4, Slc2a3, Slc30a4, Smarca5-ps, Soat1,
Spopfm2, Sqle, Srgap3, St8sia1, Stard8, Stk38, Ston2, Stx3, Synj2, Syt14, Tagln, Tbc1d13, Tcstv2b, Tcstv5a, Tdgf1-ps1, Tdrd12, Tesk2, Tfap2c, Tfrc, Timcc, Tmem135, Tmem72, Tmem92, Tmem97, Tnfrsf22,
Tomm40l, Tpi1, Tpm1, Trp53inp2, Tspan2, Tuba4a, Txndc12, Ucp2, Usp17lb, Usp17lc, Usp17le, Vgll3, Vwa8, Xpo5, Yap1, Yes1, Ypel5, Zfp970, Zfp997, Zscan4a, Zscan4b, Zscan4c, Zscan4d, Zscan4e, Zscan4f
